Genes Up-Regulated In PC12 Htt-Q74 Vs PC12 Htt-Q23 Upon 72 H Of Induction PMID28499347
Mus musculus, Enrichr library HDSigDB Mouse 2021

Study: PMID:28499347
Set type: gene signatures collected for Huntington's disease research
Resource: https://www.hdinhd.org/

Genes (331):
Abhd4, Ablim1, Abtb1, Acaa2, Acadvl, Acot1, Acot4, Acsm1, Acy3, Adprm, Afg2b, Agrp, Ahsp, Ajuba, Akap14, Alg11, Alpk1, Ammecr1l, Ankrd13d, Ano3, Anxa7, Aopep, Aprt, Aqp11, Araf,
Armcx6, Atat1, Atp6v1g1, Auh, Bdh2, Bend6, Bet1l, Bicc1, Blnk, Btbd6, C1qtnf1, Cadm2, Calml4, Capn3, Casp6, Cav3, Cc2d2a, Ccdc28a, Cd74, Cdh2, Cdkl1, Cela1, Cfd, Cimap2, Ckm,
Clu, Cndp1, Coasy, Col25a1, Col4a1, Coq8a, Coq9, Cpq, Creg1, Cryab, Crym, Csad, Csrp3, Ctrb1, Ctsd, Ctsl, Cxcl10, Cxcl16, Cyb5r3, Decr1, Dele1, Dnm3, Dpep3, Drc4, Dync2li1,
Ece2, Ech1, Eci1, Eci3, Eda2r, Efemp2, Elk1, Eola1, Epdr1, Ephx1, Ephx2, Exo5, Fahd2a, Fam161a, Fam219b, Fam3a, Fastk, Fbp2, Fbxo36, Fbxo8, Fbxo9, Flrt3, Gaa, Gabarapl1, Gadd45a,
Galnt11, Gamt, Gatad1, Gdf5, Ghitm, Gip, Gmpr, Gpr137b, Gpr146, Gpx8, Grk6, Gsta13, Gstm2, Gstm5, Gstm7, Gstt2, Gykl1, Habp4, Hacd1, Hadh, Hibch, Hmgcll1, Hmgcs2, Hrh3, Hsdl2,
Htatip2, Htra4, Iah1, Ifi44l, Ifitm1, Ifitm2, Igfbp6, Il15ra, Il1rap, Inpp1, Inpp5j, Iqcb1, Irak2, Isg20, Itfg2, Itm2b, Jam3, Kcnh6, Kcnip3, Klf11, Klhdc8b, Klhl35, Krtcap3, L3hypdh, Lamb1,
Lancl1, Large2, Ldhb, Letm2, Lipc, Lpxn, Lrpap1, Lrrc52, Mab21l4, Macrod1, Mapre3, Marchf3, Mccc2, Mcub, Metap1d, Mgmt, Mgst1, Mical2, Mipol1, Mocos, Morn2, Mpv17, Mt3, Mtus2, Mx2,
Myl9, Ngly1, Niban3, Nit1, Nit2, Nob1, Nol3, Npc2, Nppb, Nqo1, Nrn1l, Ntsr2, Nudt6, Obp2a, Obp2b, Olfml3, Ormdl2, Osgin1, Panx2, Patj, Pcolce, Pcolce2, Pcp4, Pdgfc, Pdlim4,
Pex5l, Pgap4, Phf1, Phlda2, Pigt, Pigv, Pink1, Pinlyp, Plbd2, Plcl1, Plin5, Pln, Plpp1, Pmm1, Pnck, Poglut3, Polr3gl, Ppcs, Ppm1j, Prdx5, Prkn, Proca1, Ptdss2, Ptn, Ptpra,
Pxmp4, Rab11fip2, Rab3d, Rab3il1, Rad52, Rapsn, Rasl11a, Rassf6, Rbfox3, Rce1, Rerg, Rexo2, Rfesd, Rft1, Rgs13, Rit1, Rpusd3, Rpusd4, Rsbn1l, Sbds, Scg5, Schip1, Sdc2, Selenos, Serpinf1,
Serpini1, Sesn3, Sfxn4, Sfxn5, Sgce, Sgk1, Sh3tc1, Sirt3, Slc11a1, Slc25a23, Slc25a42, Slc27a3, Slc30a1, Slc33a2, Slc43a1, Slc48a1, Slc67a1, Slit2, Smim14, Smpd1, Snai2, Sncg, Snx15, Snx32, Sod2,
Spaca6, Spag1, Sparc, Spint2, Spns1, Sqor, Sqstm1, Stambpl1, Stk33, Ston2, Styxl1, Sult1a1, Sumf2, Syn2, Tango2, Tapbpl, Tax1bp3, Tcea2, Tcea3, Tgif1, Thnsl2, Tlcd4, Tlr4, Tmed3, Tmem134,
Tmem175, Tmem179b, Tmem205, Tmem220, Tmem223, Tmem231, Tmem37, Tmem62, Tmem63c, Tmem86a, Tmod4, Tnfaip8l2, Tnfsf15, Tnnc2, Trim54, Triqk, Tsku, Tst, Txnip, Uap1l1, Uba7, Ubd, Unc50, Vnn1, Wfdc6a,
Wif1, Wnt6, Zdhhc1, Zdhhc22, Zfand2a, Zswim4
